EHF SIRNA HBE HUMAN GSE85402 RNASEQ DOWN
Homo sapiens, ChEA3 benchmark signatures

Content: genes that go down after a single transcription factor is knocked out, knocked down or overexpressed (GEO study)

Genes (280):
MCL1, PTMS, NARS1, CHMP5, PDIA6, TACSTD2, RPL31, PRSS23, TMED2, MAT2A, ALOX15B, PDLIM1, RAB6A, TAF15, CHD4, RPS24, CDKN1A, NACA, CD164, RACK1, MTRNR2L8, RCC2, UBB, RPL23A, RPL23,
UPP1, XPOT, RPL17, RPL9, IFI16, S100A8, CD44, NUCLEOLIN, RTN4, RBM39, PTP4A2, EIF3H, IARS1, HOMER2, CCDC47, MT-ND4, EIF5, RANBP9, EEF1A1, TPBG, SLC7A11, CD63, MUC5AC, CAPN2, EIF4A2,
EHF, CRABP2, SLC3A2, TPM1, TARS1, UBE2D3, H3-3B, RPS18, XBP1P1, HSP90B1, VEGFA, GARS1, VDAC2, RPL30, TMSB10, PFDN5, CALR, ITGB1, ATP12A, MANF, RPL8, NRSN1, NFE2L2, RAB3GAP1, CYCS,
RPL11, NUPR1, CD9, RPL7, APLP2, RPL14, PTMA, RPS4X, ATP5F1A, TMSB4X, SPINK5, CLINT1, FTH1, RPL21, RPL23AP42, HIF1A, TRIB3, EIF3L, RPL37A, RPL9P8, TPM4, WDR74, SSRP1, OS9, ALCAM,
MKNK2, ACTG1, FABP5P11, ANP32B, EEF1B2, MTRNR2L12, AFG3L2, MORF4L1, CSNK1A1, TM9SF3, LAMB3, CAMSAP2, GJB2, SET, TNFRSF10B, ANXA8, HSPA5, HNRNPDL, CEBPD, RPS7, CARS1, AJUBA, RPS3, SRSF5, MYL12B,
AREG, SERPINF1, RPS6, PKM, ADH5, RPL39, YARS1, PCK2, UBC, CCNI, LAMC2, PRDX5, EIF3E, SERBP1, ANKRD30BL, SACK1A, EZR, HNRNPC, TP63, BZW1, GCLC, SDC4, KRT5, RAN, MTRNR2L1,
NAMPT, ANXA2, CEBPB, TMEM59, PDIA3, ERRFI1, PLLP, PLCG2, HSPD1, RPL36AL, RPL6, YAP1, EIF4A1, STOM, DNAJB6, RPL4, ZFHX3, PPP1R14C, DDIT4, RPL26, RNASE1, KRT19, RPS3A, RPL3, CLDN1,
PPP1CB, RPS17, SERPINB1, HSP90AB1, SFPQ, CA12, MT-ND5, EIF3C, GLUL, TPT1, NAP1L1, ANP32A, AARS1, HNRNPA2B1, ACSL3, FZD6, ASNS, ASS1, THBS1, EGFR, RPL10A, KRT7, CALM2, SRSF11, RAB13,
EIF1, DDIT3, VDAC1, PSAT1, ATF4, CTSB, TMBIM1, SARS2, EGR1, RPL15, GFPT1, PABPC1, RPL19, RSL1D1, RPS4Y1, MTHFD2, EIF4B, B2M, ATP6V0C, RPS8, ZNF354B, STC2, GHITM, HNRNPK, NPM1,
CANX, SLPI, EIF6, COX4I1, TMOD3, ATP5F1B, PCBP2, MT-ND6, RPS15A, PTHLH, LDHB, CTDSP2, MARS1, ALDH7A1, PRKAR1A, IMPDH2, SIAE, SLC7A1, PTP4A1, HDGF, BTN3A3, RPL22, RPS27A, F11R, HSPA9,
SLC1A5, STUM, EPRS1, GNAI2, AP2M1, APP, ITM2B, RPL5, EIF2S2, RPS26, CBS, MT-CO2, RPL7A, MYOF, CKMT1A, S100P, YWHAE, TANC2, PHLDA1, BCAP31, SERPINB7, LAMA4, HNRNPA1, PRPF38B, RAB10,
HADHB, ITGB4, ENO1, EEF1G, RPS23
